# LJP006 LNCAP 3H-CGP-60474-0.37

Organism: Homo sapiens
Source: Enrichr library LINCS L1000 Chem Pert
Set type: genes differentially expressed after treatment with a drug or compound
Resource: https://clue.io/

Up-regulated or higher (68):
RBP1 MAGEA6 NTS DNAJC12 HMGA1 MTA1 QPCT THBS2 PRKACB COL9A2 HBB PLAC8 AMIGO2 CDC50B FKBP1B ALCAM MTUS1 LAMP5 LTA4H PAM COL9A3 TSPAN7 PRKCH AGR2 HLA-DQA1
HS2ST1 CD55 COL5A2 TGFB1I1 TPM2 NEBL MAGEA3 PRKAR2B TSPAN1 ASPN INHBA SERPINA3 PLS1 SLC4A1 ST6GALNAC2 VCAN PLPP2 STIMATE CRLF1 GATA3 BCAT1 GRIA2 SORD DES SPARC
CAST KCNMA1 AKR1C1 SCNN1A MLF1 IGFBP2 KIF5C EIF5A KRT8 EPCAM BBLN AKR1C2 TESC FOSB BCHE MAGEA12 KRT18 PDLIM3

Down-regulated or lower (119):
ADM ADO ADRB2 ARL4C ARMCX2 ASS1 ATP1B1 AURKA AUTS2 BACE2 BAG5 BAMBI BCOR BIRC3 BTG1 CCNE2 CCNG2 CD69 CDC25A CDC42EP4 CDCA4 CDK5R1 CDKN1B CDKN2AIP CEBPA
CEBPB CEBPG CHI3L1 CITED2 CKS2 CXCL14 DDIT4 DKK1 DNAJB1 DNAJB9 DUSP2 DUSP5 EFNA1 EGFR EIF5 ENPP2 FOSL1 GABRE GADD45A GATA2 GEMIN4 GLUL GSPT2 HAS2 HERPUD1
HILPDA HMOX1 HOXA5 ID1 ID3 IER2 IER5 IFRD1 IGF1R JMJD6 JUNB KAZN KDM5B KLF10 KLF4 KLF9 LTF MAFB MAFF MAT2A MCL1 MED17 MIS12 MYC NET1
NFIL3 NFKBIA NRN1 PEG10 PFKFB3 PLAGL2 PLPP3 PPFIBP2 PPM1D PTGER4 PTX3 RBM15 RGS1 RHOBTB3 RRS1 SAP30 SERTAD2 SGK1 SLC20A1 SLC2A3 SMAD7 SNAI2 SOX4 SPRY2 STC2
SUV39H1 SYBU TFAP2C TFPI2 TICAM1 TIPARP TMEM70 TPSAB1 TPSB2 TWIST1 VEGFA VGLL4 WEE1 XBP1 XIST ZBED5 ZBTB10 ZFP36L2 ZNF217
